Set: DSTN
Organism: Homo sapiens
Source: Harmonizome dataset CM4AI KOLF21J CRISPRi Gene Perturbation Atlas
Set type: gene perturbation
Association: gene-gene perturbation associations by differential expression of gene A following perturbation of gene B
Measurement: gene expression by RNA-seq
destrin (actin depolymerizing factor). The product of this gene belongs to the actin-binding proteins ADF family. This family of proteins is responsible for enhancing the turnover rate of actin in vivo. This gene encodes the actin depolymerizing protein that severs actin filaments (F-actin) and binds to actin monomers (G-actin). Two transcript variants encoding distinct isoforms have been identified for this gene. [provided by RefSeq, Jul 2008] (NCBI Entrez Gene Database, 11034)

Increased expression (202):
CLDN2, MS4A4E, TRIM10, DNASE1L2, CELA3B, TM4SF1, PNMA5, PCDHGB3, BLK, ZNF492, NPAP1, CARD18, PCDHA2, RAB41, SECTM1, GUCA1C, CFHR3, CD6, SOX1, OR11H4, TMEM191B, FOXR1, MUC22, TREML1, NAA11,
KRT73, HSP90B1, TAS2R13, MYL5, DDX53, NPIPA8, OR1D2, OC90, ARHGAP36, LILRB4, MSC, ASB10, DIRAS3, SHCBP1L, PTGFR, LCN12, ERAP2, SCPPPQ1, FYB1, DDC, C3AR1, MCHR2, GPX6, TKFC, CD300LF,
FMOD, SLURP2, RTL9, CBY2, OR56B2, CIMIP7, LITAFD, LINC02268, CIMIP3, H2BW2, TMEM270, GARIN6, ZNF607, TMEM40, MSH6, C7, CLDN22, CCR3, SLAMF7, GZMM, SCRT1, SIM2, LRRC70, GPR85, DLK2,
RAB36, XKR3, KDM4C, PAFAH2, GATA3, CLEC6A, OSTN, CNTN6, UROC1, ZC2HC1C, RIIAD1, EVPLL, PCDHGA4, CDH10, SLC6A13, C11orf16, FAM177B, SULT2A1, GOLGA6D, WFDC5, TPPP3, KLHL41, SYNE3, EHF, CLDN34,
CEBPE, CPA2, ITGBL1, CCL15, PRDM5, NPM2, CASQ2, LY6G6D, QRFP, PSG7, PLCD4, NT5C1A, SPHKAP, DMRT1, ARL1, DNLZ, KCNV1, C8A, PTPN20, HLA-DQA2, LRRC15, MRGPRE, VAX2, IL12A, TCF21,
ADM2, FOXG1, ITPKA, GCSAML, TBC1D28, LRRC31, ANGPTL6, PPP1R3A, CCNO, CARNS1, CYBB, ASCL1, GALNT15, CSF3R, YTHDF2, CD34, NPC1L1, LRRC32, PPEF2, PIK3R6, CLEC2A, KCNC2, ZC3H11B, BMF, RPL30,
TSC22D3, NBPF8, MFSD2A, MIEF1, MRPL23, PYROXD1, TEAD4, ALG10B, NANOS3, RPL10, LSM10, IFT80, OR52E5, GPATCH1, PTH2R, RPS11, FBP1, PIM1, NCAPD2, DBI, CD248, KLHL20, XRN1, WDR35, CKS2,
ALDH7A1, RREB1, MYO3B, WDFY2, RBM27, CENPX, SPAG7, RPF2, LRRC28, ABITRAM, NPIPB11, ZNF593, COLGALT1, IGSF3, ENC1, SLC35A5, GNA12, SNRPF, TIMM8A, MCL1, UNC119, SDAD1, CPNE4, DRC9, MGRN1,
GPKOW, DXO

Decreased expression (99):
- DSTN (destrin, actin depolymerizing factor)
- TEX53 (testis expressed 53)
- PGAM4 (phosphoglycerate mutase family member 4)
- PCDHB6 (protocadherin beta 6)
- PGBDF (plakoglobin binding and degradation factor)
- LILRB3 (leukocyte immunoglobulin like receptor B3)
- ADH1A (alcohol dehydrogenase 1A (class I), alpha polypeptide)
- FLI1 (Fli-1 proto-oncogene, ETS transcription factor)
- TGFB1 (transforming growth factor beta 1)
- RAPSN (receptor associated protein of the synapse)
- BAAT (bile acid-CoA:amino acid N-acyltransferase)
- UBA7 (ubiquitin like modifier activating enzyme 7)
- ANKK1 (ankyrin repeat and kinase domain containing 1)
- PTK6 (protein tyrosine kinase 6)
- BFSP2 (beaded filament structural protein 2)
- PRELP (proline and arginine rich end leucine rich repeat protein)
- MYBPHL (myosin binding protein H like)
- PRRT1B (proline rich transmembrane protein 1B)
- SLC2A2 (solute carrier family 2 member 2)
- C15orf62 (chromosome 15 open reading frame 62)
- HNF1B (HNF1 homeobox B)
- AP5M1 (adaptor related protein complex 5 subunit mu 1)
- C1QL2 (complement C1q like 2)
- NHLRC1 (NHL repeat containing E3 ubiquitin protein ligase 1)
- HHEX (hematopoietically expressed homeobox)
- ZNF98 (zinc finger protein 98)
- P2RY6 (pyrimidinergic receptor P2Y6)
- OVGP1 (oviductal glycoprotein 1)
- TSSK4 (testis specific serine kinase 4)
- SIX3 (SIX homeobox 3)
- WIZ (WIZ zinc finger)
- MZB1 (marginal zone B and B1 cell specific protein)
- MT1A (metallothionein 1A)
- NRSN1 (neurensin 1)
- NT5C1B (5'-nucleotidase, cytosolic IB)
- UTS2B (urotensin 2B)
- P2RX3 (purinergic receptor P2X 3)
- CERKL (CERK like autophagy regulator)
- RND1 (Rho family GTPase 1)
- PCDHGB2 (protocadherin gamma subfamily B, 2)
- BIN2 (bridging integrator 2)
- SCIN (scinderin)
- LYPD5 (LY6/PLAUR domain containing 5)
- SMPD3 (sphingomyelin phosphodiesterase 3)
- ADRA2A (adrenoceptor alpha 2A)
- ZNF804B (zinc finger protein 804B)
- PCDHGA11 (protocadherin gamma subfamily A, 11)
- STMN3 (stathmin 3)
- PLA2G10 (phospholipase A2 group X)
- PCSK1N (proprotein convertase subtilisin/kexin type 1 inhibitor)
- CDH6 (cadherin 6)
- PKD1L1 (polycystin 1 like 1, transient receptor potential channel interacting)
- H2BC4 (H2B clustered histone 4)
- ANKRD63 (ankyrin repeat domain 63)
- HS1BP3 (HCLS1 binding protein 3)
- FTSJ1 (FtsJ RNA 2'-O-methyltransferase 1)
- STRIP1 (striatin interacting protein 1)
- CARMIL2 (capping protein regulator and myosin 1 linker 2)
- NUDT12 (nudix hydrolase 12)
- MTCL1 (microtubule crosslinking factor 1)
- PIP5K1B (phosphatidylinositol-4-phosphate 5-kinase type 1 beta)
- C6orf89 (chromosome 6 open reading frame 89)
- ALPL (alkaline phosphatase, biomineralization associated)
- MAP3K9 (mitogen-activated protein kinase kinase kinase 9)
- SENP1 (SUMO specific peptidase 1)
- TMEM131L (transmembrane 131 like)
- NXPH2 (neurexophilin 2)
- FGFR1 (fibroblast growth factor receptor 1)
- ACVR1B (activin A receptor type 1B)
- MTERF4 (mitochondrial transcription termination factor 4)
- SOS1 (SOS Ras/Rac guanine nucleotide exchange factor 1)
- TGFBR2 (transforming growth factor beta receptor 2)
- TET1 (tet methylcytosine dioxygenase 1)
- ST8SIA2 (ST8 alpha-N-acetyl-neuraminide alpha-2,8-sialyltransferase 2)
- NLRP1 (NLR family pyrin domain containing 1)
- TMEM26 (transmembrane protein 26)
- CCNJL (cyclin J like)
- SMNDC1 (survival motor neuron domain containing 1)
- PCDHAC1 (protocadherin alpha subfamily C, 1)
- FKBP9 (FKBP prolyl isomerase 9)
- ARNT2 (aryl hydrocarbon receptor nuclear translocator 2)
- ACAD11 (acyl-CoA dehydrogenase family member 11)
- HSBP1L1 (heat shock factor binding protein 1 like 1)
- QTMAN (queuosine-tRNA mannosyltransferase)
- ZNF724 (zinc finger protein 724)
- CFAP410 (cilia and flagella associated protein 410)
- EVPL (envoplakin)
- CAPN11 (calpain 11)
- CCR5AS (CCR5 antisense RNA)
- EIF3E (eukaryotic translation initiation factor 3 subunit E)
- IL7 (interleukin 7)
- SLC26A2 (solute carrier family 26 member 2)
- GMIP (GEM interacting protein)
- MORN2 (MORN repeat containing 2)
- ZNF572 (zinc finger protein 572)
- ARHGEF40 (Rho guanine nucleotide exchange factor 40)
- PARP8 (poly(ADP-ribose) polymerase family member 8)
- FZD5 (frizzled class receptor 5)
- SON (SON DNA and RNA binding protein)
